Organism: Homo sapiens
Source: Enrichr library Kinase Perturbations from GEO
Set type: genes differentially expressed after knockdown, knockout, mutation or overexpression of the named gene
Resource: http://www.ncbi.nlm.nih.gov/geo/

Up-regulated or higher (300):
ABHD17A, ACAT2, ACSM5, ACTN1, ACTR10, ACTR2, AKIRIN1, AMDHD2, AMMECR1, ANK3, ANTXR1, ANXA11, AP3D1, ARFGAP3, ARHGDIG, ARL1, ARL6IP5, ASNSD1, ATP6V0C, ATP6V1H, ATPAF2, AUP1, B4GALT4, BASP1, BCL7B,
BICD2, BLCAP, BTF3, BTN3A2, C17orf75, C2CD3, CCNE1, CD38, CD47, CDC27, CDCA4, CDK17, CDK8, CDKN2AIP, CDKN3, CERS2, CERS6, CHMP2A, CIRBP, CNTRL, COPS5, COX8A, CRK, CRYL1, CRYZL1,
CSH1, CSHL1, CTBS, CTSA, CXCL5, DAP, DCAF7, DCTN3, DHX30, DKK1, DNAI1, DNASE1L1, DOCK4, DOK3, DSCC1, DYNC1I1, DYNLRB1, DYNLT1, EAF2, EDF1, EFR3A, EHF, EID1, EIF5A, ELOC,
EMCN, ESRRA, EZR, F8A1, FAM3A, FAM50A, FAU, FBXW2, FCGR1BP, FRYL, GADD45A, GBE1, GDF11, GFI1, GFOD1, GLB1L, GLRX2, GMCL1, GMNN, GNB1L, GPATCH8, GUSB, GYG1, H2AC11, HACD2,
HAT1, HAUS4, HCCS, HCFC1, HIC2, HKDC1, HLF, HSD17B10, HSD17B6, IDH2, IGHD, ING2, INTS7, ITGB1, ITPR2, JRKL, KCNE1, KDELR3, KIR3DL2, KLHDC3, KRIT1, LMF2, LMO2, LOC644776, LY6E,
M6PR, MAGEC1, MALT1, MAP2K4, MAP3K5, MAPRE1, MDFIC, MED16, MIA3, MKNK1, MLIP, MLX, MMP8, MON1B, MORC4, MTM1, MYBL2, MYH11, MYL4, MYO1B, NACC2, NANS, NAP1L1, NCBP1, NEDD9,
NEK2, NETO2, NF2, NFU1, NR1H2, NUMA1, NUP205, NUP210, OPA3, PAFAH2, PAQR3, PCYOX1, PDE6C, PDK4, PDLIM5, PF4V1, PHLPP2, PI4KA, PIP5K1C, PISD, PLAG1, PLOD1, PML, PMM1, PODNL1,
POGZ, POLG, POMP, POU2F3, PPP1R26, PPP1R37, PPP2R5E, PPP3CC, PRG2, PRICKLE4, PSMA4, PSMB4, PSMB8, PSMD13, PSME2, PTEN, PTHLH, PTPN1, RAB11FIP1, RAB14, RAB21, RABIF, RAC2, RAD23A, RAD52,
RAI14, RANBP9, RBBP7, RBM25, RCN3, REST, RGS14, RHOBTB3, RHOT1, RNF11, RNF139, RNF4, RNF6, RNF7, RPA3, RPL15, RPL36AL, RPL37, RPL39, RPL7, RPLP1, RPP21, RPS10, RPS13, RPS14,
RPS18, RPS29, RRAGC, RRAGD, RYBP, S100PBP, SAR1B, SCEL, SCN1A, SEC24B, SEC62, SET, SH3BGRL, SHCBP1L, SKIC3, SLC25A32, SLC35E1, SLC39A8, SLC6A4, SMAD2, SMARCA4, SMARCC2, SMC3, SMURF2, SNTG1,
SNX4, SORBS3, SOS2, SPAG7, SPATA2, SPATA2L, SPN, SRPRA, SSX2IP, STAM, STYXL1, SVIL, SYNGR2, SZRD1, TAF7, TCIM, TDRD3, TENT5A, TIA1, TM9SF1, TMED10, TMEM131L, TOPBP1, TOR1B, TPR,
TPT1, TSPAN7, TSPYL1, TSSK2, TTLL5, TUBA1C, TUBA3C, TUBG1, TUBGCP3, UXS1, VAMP8, VARS1, VKORC1, VPS45, VRK3, WDR26, XPNPEP1, YWHAQ, ZBTB11, ZBTB43, ZCCHC8, ZIC4, ZNF148, ZNF764, ZXDB

Down-regulated or lower (300):
LANCL2, RGS19, RBBP6, PCDH11X, CLASP2, PLA2G6, SLC16A4, FIBP, GAL, ADI1, NUP98, MYO1C, PLXNB2, GOLGA2P5, KCNV1, NPAT, DNA2, RBM12B, LINC00869, TRMT112, RPL26L1, SIPA1L3, LMF1, BCAM, IRAG2,
POLR2C, GATA4, SETD1A, STYK1, NTRK3, FRY, CXCR2, STXBP5L, FGB, CD163, MPZL1, ITGB3, CLCN7, SF3A1, ABT1, UQCRC2, UGT1A4, BIK, APEX1, RYR2, PTGER3, TRBV21-1, PMPCB, NDUFC2, SLC5A3,
PRRX1, DHX16, TBC1D30, LRTM1, SMR3B, FDX1, C8orf33, XPO6, GSC2, CDK13, TMPRSS15, EPOR, IQCB1, LUC7L, PTTG1, CRYGC, TSR3, SRRM1, ASS1, HNRNPA0, BUB3, PLAT, SIAH2, CGGBP1, HNF4A,
YJU2, SNX5, MNT, AQP4, HP1BP3, LAMTOR3, ZNF207, DHX8, CAVIN1, WASF1, WWC3, ITGA4, MEPCE, DGKQ, GADD45B, EIF4A2, PFDN2, SWAP70, FCER1A, NEUROG2, ID4, LPA, YWHAB, A4GNT, GSTO1,
KCNG1, MST1, POP7, DAZAP1, GCHFR, SPOCK3, MYBPC2, ZER1, STAT5B, MRPL15, HOXD13, SYNE1, TSR2, TG, IDH3B, PVT1, TTC38, INPP5E, ZNHIT3, SYNJ2BP, PPP1R14B, LTK, HNRNPD, POLR2J, ATRN,
PIGF, PACSIN3, IGHG1, RPS6KA4, CRKL, MCAM, SPTBN1, TPSAB1, NTRK2, COPS2, CCN5, KLK5, CNGB1, SASH1, ZNF266, CASC3, CFI, RCOR3, MPO, SSX3, PSME3, EGFR, KIF20B, GABPB1, UBB,
SEPTIN4, UIMC1, SUPT3H, TMEM14A, RBM6, SEPTIN7, AGFG2, SPANXC, IRF5, PSMA6, EIF4H, GNAS, DRC11, PNO1, DDX1, PIN4, MEAK7, B4GALT5, PAX8, CSN2, NOL4, TNNI3K, FERMT2, SLC9A3, CSNK1E,
MKRN2, FHL1, RMND5A, VAMP1, SCN1B, LOC728999, SMARCD3, IGF2BP3, FNBP4, PRSS1, PRDX1, CORO1B, NRP2, DGCR5, FKBP1B, TTC39A, CIITA, WNT6, CEPT1, ATP5MC2, SRSF5, KIR2DL4, NCR2, PFN2, PAK3,
CLIC5, PRR3, WAS, EIF2S2, ZDHHC13, HOMER3, APOA1, INTS3, TSSK1B, U2AF1, AHCYL2, NRXN2, H1-1, PDCD4, SLC39A14, ATG13, ZFP36L1, TLR2, UNC5B, PTPRF, PAPOLA, HNRNPR, YWHAE, P4HA1, DIO1,
NDUFB3, GAB2, EPB41L1, ARL8B, IFNA5, CYP2E1, MVD, PDE4D, RAB3GAP2, HNRNPDL, TRPA1, SUPT4H1, CRADD, PIP4K2B, MLST8, TGIF1, LUC7L3, HDGF, SNAI2, HNRNPA1, MYO1E, ITM2C, ZNF410, HSPG2, RUNX3,
KDM4A, ZNF767P, MUC1, NCOA4, NBAS, MRPS18A, UBAP2L, ZNF84, RGS10, TGM4, RARRES1, RAB20, DTNB, NUP37, MAOA, NDUFV2, LINC00312, SLC1A3, IGHA1, TUBGCP2, BFAR, OXCT1, HRAS, BLVRA, CENPA,
IGSF9B, MAGEA5P, MYH15, ITGAE, CRHR1, IFIT5, DPF3, SAFB, PARVA, CTSF, JRK, PDXDC1, TRIO, NSD3, NIF3L1, MAB21L2, CALB2, CACNG3, EXOG, KAT7, SF3B3, AFDN-DT, GPC1, PTBP1, SAP30

Gene list: GSK3B_knockdown_202_GDS4305
Study: GDS4305
